# BRD-A19500257_geldanamycin_HA1E_24_h_10_um

Organism: Homo sapiens
Source: Harmonizome dataset LINCS L1000 CMAP Signatures of Differentially Expressed Genes for Small Molecules
Set type: small molecule perturbation
Association: gene-small molecule associations by differential expression of gene following small molecule perturbation
Measurement: gene expression by L1000 assay

Increased expression (173):
1060P11.3 A2M ADGRG6 AGR2 ANKRD12 APOBEC3G APOC1 APOE AQP4 ARAP2 ATP9A AURKA C1QA C1QB C3AR1 CA11 CALM3 CAMK2N1 CCDC28A CCNB1IP1 CCNG1 CCNG2 CD14 CD163 CD9
CDK19 CEACAM1 CEBPD CENPE CFI CHI3L1 CNPY3 COBL COCH COL2A1 COL3A1 CP CPM CSF2RB CXADR CXCL13 CXCL9 CYFIP1 DAPK1 DCAF16 DDIT4 DDX3Y DNAJC12 EFEMP1 EIF1AY
EIF4B ENPP2 EPAS1 EPHX1 FAM117A FAM13A FCER1G FCGBP FGFR2 FGG FRMD4B FRY FXR1 GABARAPL1 GATA3 GDPD5 GLDC GLUL GNAL GNLY GPR37 GZMA GZMB HBB HEBP1
HECA HMGB2 HPGD HSD17B11 HSPA1A HSPA2 HSPA8 HSPH1 IDO1 IFITM1 IFNG IGHMBP2 JADE2 KCNJ2 KCTD14 KDM5D KIF2C KLHL24 LAMP3 LIMCH1 LITAF LRRC1 LTF LY6E LYZ
MAOA MAOB MBNL2 MBP MMP9 MNDA MTUS1 MUC5B MYO5C NBEA NEDD4L NELL2 NISCH NNAT NNT NOP53 NR3C1 NYNRIN P3H2 PAK4 PBX1 PDE4D PDE8B PEG3 PERP
PIK3R3 PLAAT3 PRC1 PROM1 PTK2B PTOV1 PTPN6 RAD21 RARRES1 RASGRP1 RCAN2 RGCC RGS1 RGS2 S100A8 S100A9 S100P SELENOP SFTPA2 SFTPD SIK1 SLC11A2 SLC27A2 SLC2A3 SLPI
SPP1 SYNE1 TAB2 TARP TBC1D2B TCIM TESC TMC5 TMEM97 TMT1A TPM4 TRIM28 TSPAN13 TSPYL5 UCP2 VGLL1 VWA5A WFDC1 WFDC2 WFS1 XCL1 YKT6 ZNF331

Decreased expression (173):
ADA2, ADAM12, ADGRG1, AIMP2, AK4, ALB, ALCAM, ALDH1A3, AMDHD2, AMIGO2, ANPEP, ANXA1, AOX1, ARHGEF40, ATP5MC1, AXL, BGN, BHLHE40, BIRC2, BNIP3, C3, C6orf62, CCDC85B, CCL2, CCN1,
CCN2, CCND1, CD36, CDH2, CEP170, CFLAR, COL11A1, COL1A1, COL6A2, COMP, CPE, CREB1, CXCL12, CXCL14, CXCL8, CYCS, CYP1B1, CYTH1, DACT1, DDX21, DLX2, DOK5, DUSP6, EFNB2, EGR1,
EGR3, EIF1AX, EIF5, EIF5A, ELK3, EMG1, EMP1, EPHA2, EPHB2, EREG, ETS1, FABP5, FAH, FBN1, FOSL1, GABRE, GADD45B, GATA2, GFPT2, GGH, GLIPR1, GLS, GREM1, HAPLN1, HBEGF,
HES1, ID3, IER2, IER3, IFIT1, IFRD2, IGFBP3, IL32, INHBA, INSIG1, ISG15, ITGAE, JAG1, JUN, KLF10, KLF4, KLF6, KRT10, KRT23, LIF, LIN28A, LMCD1, LMNA, LOX, LRP4,
MAP1B, MARCKS, MCL1, MFAP5, MICAL2, MMP2, MOK, MRPL24, MT1X, MT2A, MTSS1, NPTX2, NREP, NRG1, PDGFA, PDGFC, PDLIM2, PFKP, PHLDA1, PHLDA2, PLAGL1, PLAT, PLAU, PMEPA1, POLD4,
POSTN, PRKCA, PTX3, PUS7, RGS4, ROBO1, RRAD, RRAS2, RRS1, SATB2, SCG5, SEMA3C, SERPINB2, SERPINE1, SERTAD2, SNAI2, SOX4, SPARC, SPHK1, SPOCK1, SRM, SRPX, SRPX2, STK10, STK17A,
STUB1, TGFA, TGFBI, THBS1, TIPARP, TLE1, TNC, TNFRSF12A, TP53I3, TPM1, TSPAN7, TUBB2A, TUBB2B, TUBB3, TXNDC9, UAP1, UBE2E3, UCHL3, UPP1, VCAN, WSB2, XIST, ZNF593
